Set: Dexamethasone_SNU-1
Species: Homo sapiens
Database: Harmonizome dataset Tahoe Therapeutics Tahoe 100M Perturbation Atlas
Description: Dexamethasone perturbation in SNU-1 cell line (Tahoe Therapeutics)
Set type: drug perturbation
Association: gene-drug perturbation associations by differential expression of gene following drug perturbation
Measurement: gene expression by RNA-seq

Increased expression (100):
PTMA, GBE1, ENO1, TPT1, ADAM10, TOP2A, ARL4C, MKI67, TMSB4X, HSPD1, CENPF, PRELID2, MINDY2, HSP90AB1, HJURP, VCL, KIF5B, PABPC1, SERPINB1, NUCKS1, CALM2, DUSP6, EIF4A2, SMC4, RPS12,
EPRS1, NPM1, USP34, EGLN1, SQSTM1, FAF1, P4HA1, ROCK1, BNIP3L, TPX2, ARL6IP1, RPS8, TRPM7, IMMP2L, PNISR, EEF2, FHIT, CCND1, CACNB4, TAS2R14, CLIP1, RPL12, GCNT1, PRKDC, RPL32,
DIAPH3, CKAP2, NSD2, RPL7, HSP90AA1, NIPBL, DARS1, AHNAK, NAP1L1, YEATS2, OSBPL8, CANX, RBM25, TFDP2, ATM, NAV2, RPL11, CCNI, BRWD1, PSIP1, MLLT3, MT2A, RNF24, ANKRD12, LARS1,
FCHO2, RSL1D1, FNIP1, SMYD3, SBNO1, CALM1, TMEM14B, SUGP2, WSB1, TPM4, SERBP1, CRYBG3, EXOC1, MAP2K5, APLP2, DNAJC5, SLC2A13, RPS3, EZR, GAS2L3, BOD1L1, ANKRD36, RALGAPA2, SUZ12, VDAC1

Decreased expression (100):
HSPA5, SSBP2, PDE4D, EGFR, HSP90B1, ZFAND3, HDAC9, SCD, PKM, SHC1, LOC112694756, RTN4, STAT1, P4HB, FNDC3B, ANKRD11, ITGB1, PDGFC, SPATS2L, CCNL1, IARS1, CITED2, UBE2D3, GLI2, SLC7A1,
NCEH1, DSCAM, TAF1D, GNB1, MSI2, JMJD1C, PARD3, RIGI, SP100, NUP58, ARIH1, VMP1, EXT1, GLI3, TEAD1, ZMIZ1, TJP1, NPAS2, ECT2, MLIP, EEF1G, EIF2AK2, YAP1, DHX15, WDR43,
ZNF207, MEMO1, PCBP2, RPL13A, TBL1XR1, ALDH1A2, NCKAP1, PSME4, BTBD9, DLG1, POTEF, PARP14, ERO1A, QKI, CHD1, HNRNPA1, ETNK1, LDHA, SREBF2, MKLN1, CUL3, PLSCR1, AZIN1, ZEB1, SRRM2,
SPRY4, ARHGAP25, RBM39, USP47, ENOX1, TACC2, ASXL1, RHOA, IFI6, DHX9, PDIA3, EIF5, YBX1, PIWIL1, ZNF292, CSF1, ZNF438, ZNF644, WAC, NT5C2, HNRNPR, RAB3GAP1, TAPBP, HMGCS1, TFG
